# CPC006 MDST8 6H-BRD-K73261812-10.0

Organism: Homo sapiens
Source: Enrichr library LINCS L1000 Chem Pert
Set type: genes differentially expressed after treatment with a drug or compound
Resource: https://clue.io/

Up-regulated or higher (158):
AAK1, ACO2, ACTG1, ADAM11, ADCY2, ADH5, ADM, ADRA2A, ADRA2B, AKR1C2, ALDH5A1, ANP32A, ANXA2P2, AP2S1, AP3D1, APOOL, ARHGAP28, ARHGEF3, ARID1A, ARID5A, ASRGL1, ATF1, ATP1A1, ATP2A3, ATP2C1,
ATXN10, B4GALT4, BARX1, BCKDK, BCL10, BCR, C14orf132, C2CD5, C5, CA14, CA4, CARMIL1, CAV1, CAV2, CBLL1, CCDC93, CCHCR1, CCKAR, CCL25, CCNG2, CD244, CD28, CD47, CDH3, CDHR1,
CEP83, CETN2, CFH, CHIT1, CHRNA9, CLDN7, COL1A1, COL8A2, CPA4, CPS1, CPS1-IT1, CRBN, CREB1, CREBBP, CREBZF, CRKL, CRLF2, CROCC, CYP2W1, CYP3A43, DCAF10, DCT, DEFB1, DHRS7, DHX29,
DIPK2B, DLEC1, DNAH9, DNTTIP2, DRD2, DYNC2LI1, DYNLT1, EIF2S2, EIF3G, EIF4B, EIF4E, EIF4EBP2, ELAC2, EMC7, EMX1, EPOR, ERLIN1, ETAA1, EZH2, FAM149B1, FBXL12, FBXO9, FERRY3, FOXRED2, GET1,
GK2, GPD2, GREM2, GRID2, GYPA, GYS1, HCFC2, HDAC6, HEY1, HHLA1, HIGD1B, HLF, HNF4G, HNRNPH3, HSD17B11, IFNA2, INF2, ITGA4, JPT2, JUN, KCTD5, KIF2C, KIF5C, MAIP1, MAPRE3,
MNAT1, MPIG6B, MVB12B, NOS3, NTRK2, PAX8, PKP3, PPARG, PPP2R3C, RAB15, RBM15B, REX1BD, RRAGA, RSU1, SLC27A3, SMNDC1, SNCA, SQOR, STX1A, SYK, TAOK2, TNFRSF25, TRIM13, TSEN2, UBE2C,
UBQLN2, VIPAS39, VWA7, ZNF821, ZWILCH, ZWINT, ZXDB, ZXDC

Down-regulated or lower (107):
- MELK (maternal embryonic leucine zipper kinase)
- GMPR2 (guanosine monophosphate reductase 2)
- ERG28 (ergosterol biosynthesis 28 homolog)
- GAB2 (GRB2 associated binding protein 2)
- PGM1 (phosphoglucomutase 1)
- CRK (CRK proto-oncogene, adaptor protein)
- EML3 (EMAP like 3)
- TAFAZZIN (tafazzin, phospholipid-lysophospholipid transacylase)
- ATP6V0E1 (ATPase H+ transporting V0 subunit e1)
- C2orf68 (chromosome 2 open reading frame 68)
- ARL1 (ARF like GTPase 1)
- ZP2 (zona pellucida glycoprotein 2)
- KIFBP (kinesin family binding protein)
- ZNRF4 (zinc and ring finger 4)
- ZYX (zyxin)
- ITIH4 (inter-alpha-trypsin inhibitor heavy chain 4)
- ZNF586 (zinc finger protein 586)
- KAZN (kazrin, periplakin interacting protein)
- ZRSR2 (zinc finger CCCH-type, RNA binding motif and serine/arginine rich 2)
- TGFBR2 (transforming growth factor beta receptor 2)
- ZNF93 (zinc finger protein 93)
- HSPH1 (heat shock protein family H (Hsp110) member 1)
- ACTR5 (actin related protein 5)
- ZNHIT1 (zinc finger HIT-type containing 1)
- AHCYL2 (adenosylhomocysteinase like 2)
- IL1R1 (interleukin 1 receptor type 1)
- DICER1 (dicer 1, ribonuclease III)
- GPLD1 (glycosylphosphatidylinositol specific phospholipase D1)
- PPIG (peptidylprolyl isomerase G)
- DUSP7 (dual specificity phosphatase 7)
- BSPRY (B-box and SPRY domain containing)
- CASQ2 (calsequestrin 2)
- EED (embryonic ectoderm development)
- CCNK (cyclin K)
- CR2 (complement C3d receptor 2)
- CENPC (centromere protein C)
- CWH43 (cell wall biogenesis 43 C-terminal homolog)
- IGHM (immunoglobulin heavy constant mu)
- POLR1HASP (POLR1H antisense, pseudogene)
- ZSCAN12 (zinc finger and SCAN domain containing 12)
- ZNF84 (zinc finger protein 84)
- CLEC1B (C-type lectin domain family 1 member B)
- ISL1 (ISL LIM homeobox 1)
- CALHM2 (calcium homeostasis modulator family member 2)
- TUBB6 (tubulin beta 6 class V)
- DAG1 (dystroglycan 1)
- ALDOA (aldolase, fructose-bisphosphate A)
- PHGDH (phosphoglycerate dehydrogenase)
- AKAP10 (A-kinase anchoring protein 10)
- BCL6 (BCL6 transcription repressor)
- GM2A (ganglioside GM2 activator)
- CCL5 (C-C motif chemokine ligand 5)
- ZNF839 (zinc finger protein 839)
- DKK3 (dickkopf Wnt signaling pathway inhibitor 3)
- CALCRL (calcitonin receptor like receptor)
- C1QA (complement C1q A chain)
- BATF (basic leucine zipper ATF-like transcription factor)
- CAST (calpastatin)
- NRSN2 (neurensin 2)
- AGRN (agrin)
- CBFA2T2 (CBFA2/RUNX1 partner transcriptional co-repressor 2)
- GP9 (glycoprotein IX platelet)
- ASGR1 (asialoglycoprotein receptor 1)
- HFE (homeostatic iron regulator)
- FLAD1 (flavin adenine dinucleotide synthetase 1)
- OXCT1 (3-oxoacid CoA-transferase 1)
- ZPBP (zona pellucida binding protein)
- PEX11A (peroxisomal biogenesis factor 11 alpha)
- PKLR (pyruvate kinase L/R)
- C1QB (complement C1q B chain)
- KNOP1 (lysine rich nucleolar protein 1)
- ZZEF1 (zinc finger ZZ-type and EF-hand domain containing 1)
- CEACAM7 (CEA cell adhesion molecule 7)
- BEX4 (brain expressed X-linked 4)
- CDC16 (cell division cycle 16)
- ABCE1 (ATP binding cassette subfamily E member 1)
- DEGS1 (delta 4-desaturase, sphingolipid 1)
- EID1 (EP300 interacting inhibitor of differentiation 1)
- NPEPL1 (aminopeptidase like 1)
- EPHX2 (epoxide hydrolase 2)
- ABL1 (ABL proto-oncogene 1, non-receptor tyrosine kinase)
- H2AC6 (H2A clustered histone 6)
- DNPH1 (2'-deoxynucleoside 5'-phosphate N-hydrolase 1)
- CYP2A7P1 (cytochrome P450 family 2 subfamily A member 7 pseudogene 1)
- RREB1 (ras responsive element binding protein 1)
- NRXN2 (neurexin 2)
- WASF3 (WASP family member 3)
- DSG2 (desmoglein 2)
- NAXD (NAD(P)HX dehydratase)
- ANO10 (anoctamin 10)
- NRG1 (neuregulin 1)
- REEP4 (receptor accessory protein 4)
- ADCK2 (aarF domain containing kinase 2)
- H2AC8 (H2A clustered histone 8)
- SERPINB13 (serpin family B member 13)
- RPL39L (ribosomal protein L39 like)
- HLTF (helicase like transcription factor)
- CHL1 (cell adhesion molecule L1 like)
- NCK2 (NCK adaptor protein 2)
- CASP3 (caspase 3)
- CRISP3 (cysteine rich secretory protein 3)
- AJAP1 (adherens junctions associated protein 1)
- IFFO1 (intermediate filament family orphan 1)
- CD40 (CD40 molecule)
- ELAVL4 (ELAV like RNA binding protein 4)
- NR4A2 (nuclear receptor subfamily 4 group A member 2)
- ZSCAN16 (zinc finger and SCAN domain containing 16)
